BRD-K32809121
Homo sapiens, Harmonizome dataset LINCS L1000 CMAP Chemical Perturbation Consensus Signatures

Set type: small molecule perturbation
Association: gene-small molecule associations by differential expression of gene following small molecule perturbation
Measurement: gene expression by L1000 assay

Increased expression (9):
- SYNGR3 (synaptogyrin 3)
- CSGALNACT1 (chondroitin sulfate N-acetylgalactosaminyltransferase 1)
- DAXX (death domain associated protein)
- ANOS1 (anosmin 1)
- REG1A (regenerating family member 1 alpha)
- PRKCA (protein kinase C alpha)
- ITFG1 (integrin alpha FG-GAP repeat containing 1)
- RFC5 (replication factor C subunit 5)
- PCBP2 (poly(rC) binding protein 2)

Decreased expression (5):
- ZDHHC6 (zDHHC palmitoyltransferase 6)
- FMO4 (flavin containing dimethylaniline monoxygenase 4)
- CAPN3 (calpain 3)
- COL4A3 (collagen type IV alpha 3 chain)
- PIR (pirin)
